# CPC012 VCAP 6H-BRD-A63583287-10.0

Organism: Homo sapiens
Source: Enrichr library LINCS L1000 Chem Pert
Set type: genes differentially expressed after treatment with a drug or compound
Resource: https://clue.io/

Up-regulated or higher (34):
PTK2B, HSPH1, KLHL21, ALDOB, SYNGR3, FOXC2, MELK, EPS8, DICER1, APOO, NPRL3, APOE, CPNE6, EP300, AASS, NUP93, BAHD1, ZNF586, CORO1A, TFDP1, ADRA1A, CD81, CYP17A1, EML3, HSP90B1,
BFSP2, BSPRY, CRY2, ANKRD12, HFE, NPBWR2, ARRB2, CENPC, NREP

Down-regulated or lower (16):
HOXB8, CD163, TBC1D9, PDE4DIP, CTTN, BEX4, DEFB1, GUF1, ZNF821, SMNDC1, NUP188, HSPG2, KRT31, CDKN2D, CMAS, YRDC
